Organism: Homo sapiens
Source: CM4AI KOLF21J CRISPRi Gene Perturbation Atlas, Harmonizome

Up-regulated genes (231):
GDF6, APOF, SERINC4, XK, ASCL3, MR1, HGF, GABRD, TNFRSF6B, DGKI, AMER2, USP13, CLDN4, ZNF575, SLC26A4, PPM1B, SPINK6, AKIRIN1, SYCP2, R3HDML, DYDC1, TWIST1, OR2F1, OPRM1, FARSB,
FRG2C, ZNF441, NPPA, SEC14L3, PNLIPRP2, CARD9, BCAS1, ABCA13, PSKH2, DNAH8, INSM1, TUBB4A, PDCD1LG2, FABP1, TEX35, PPP2R5C, TRPV6, IL11RA, SGCG, MECP2, CDKN2A, PHF24, LRRC10B, OR10K1, DNAAF8,
FCGR2A, CLDN34, ZNF544, FUT5, FZD8, ISL2, IRGM, CBLIF, FCN1, H2BC17, LY6L, PAX3, SGCE, FRMD6, CLUH, MRPS24, F2, LY6K, LIPN, MAP1A, LRRN4, SLC10A6, CNGA2, NCR3LG1, CHRNG,
SPINK4, THSD8, LOC124906010, IL5, LMX1B, AIFM3, CFAP157, DSP, FAM180A, CLDN5, BPIFB1, ARHGAP36, NECTIN1, LEKR1, EPHB3, CXCL13, LY6G6D, PCDHGB5, ISM2, CCNA1, NR1I3, HPX, CYP27C1, ISL1, PTPN7,
POSTN, OR52H1, HTR6, NT5C2, KAZALD1, PPP1R12C, GDNF, CALR3, CYP1A1, CELF1, H2BC1, MAGEB1, DNAI7, ADCY6, SDS, SIM2, SFTPB, DNAJC5G, SRGN, PLA2G2A, PRSS53, GRIN1, GSTT2B, UCN, IL12RB1,
DSG3, HTR4, TDRD1, POU3F2, CDSN, GTF2A1L, BSPH1, AMY2B, PPP1R18, CYBB, LRRC73, CHL1, PABPC1L2A, CFAP99, AKAP8L, SMIM41, NIM1K, HLF, SEC24C, VCX3A, IFIT2, TOR4A, GPRC6A, TRPC7, C11orf91,
C2orf66, NXPE1, MUC20, SLC38A3, KRT86, MYORG, GBP6, KLRK1, KCNRG, CFP, CD48, MEIKIN, TMEM132E, VSTM4, MACROD1, FNDC8, EOMES, TMPRSS7, BATF, RLN2, U2AF1L4, ABCC9, OLIG2, ETV3L, OR4D1,
H2AL3, KLHL33, DUSP29, IL17B, STARD6, OAZ3, FAM167B, SAMD7, KLK11, GFI1B, SYTL4, MRPL37, ZC3H12C, MBLAC1, OCSTAMP, SPOCK2, PAG1, DAW1, LUC7L, NDFIP2, RHOJ, SYK, BUB1B, OASL, OR52P1,
CUL1, HAPSTR2, SAMD5, COL9A2, CFAP276, RNASE13, TMEM204, C1orf146, SAMD11, GPRC5D, SLC4A3, NKD2, WDR70, TBX20, CCDC120, SRL, RGS13, VEGFD, PATE4, COX8C, GASK1B, ADH6, COX7B2, TM4SF19, OR2B6,
EDN2, S100Z, PLEK2, GNG8, SIGLEC1, FOXM1

Silenced gene: VEGFB
